valproic acid-346
Homo sapiens, Harmonizome dataset CMAP Signatures of Differentially Expressed Genes for Small Molecules

Set type: small molecule perturbation
Association: gene-small molecule associations by differential expression of gene following small molecule perturbation
Measurement: gene expression by microarray

Increased expression (100):
FGFR1, CHRNA2, NR1I2, CEACAM3, EFR3B, FANCA, FAM89B, RAB40B, TINAGL1, IL23A, CHRNA3, HTR6, DYNC2H1, URB1, SYBU, CORO1A, PDE6D, ZNF771, BMP7, NAA60, TRAPPC14, SFXN3, CNP, SH3GL3, IL2RA,
CA1, TMEM50A, FYN, PIGV, SERINC5, SNTA1, NRP2, CCDC68, AVPR1B, LDAF1, RAB8B, B4GALT5, ADK, FGD6, CD93, NOTCH3, PBXIP1, TULP3, TSC2, ELOVL4, PITPNM1, KIF5C, KIR2DL5A, SPEF1, GLRX,
AGTPBP1, KREMEN2, COPZ2, SLC35A3, CYLD, DXO, SDC2, OASL, RIPK4, CHST12, TRIM2, GET1, HOXC10, MYL2, EAF2, STAT3, RAB29, CCDC85C, CHAC1, RTN2, IL1B, FAM50B, EFNA3, MAP2K4, UBE4B,
CCNG2, TMEM121, MST1R, TNFRSF25, CFAP70, FSCN1, AHNAK2, PCP4, PEX11A, MFNG, IGHMBP2, ASAP3, BEX4, CPNE7, ZNF589, MYL4, IFNA14, N4BP2L2, ST6GAL1, LARP7, HSD17B11, DIXDC1, PCDH11Y, MLLT11, NADK

Decreased expression (100):
- OVOL1 (ovo like transcriptional repressor 1)
- SPINK2 (serine peptidase inhibitor Kazal type 2)
- ARHGEF10L (Rho guanine nucleotide exchange factor 10 like)
- RHOBTB1 (Rho related BTB domain containing 1)
- TCEA2 (transcription elongation factor A2)
- PRDM14 (PR/SET domain 14)
- DENND2D (DENN domain containing 2D)
- UBE2O (ubiquitin conjugating enzyme E2 O)
- SETD1A (SET domain containing 1A, histone lysine methyltransferase)
- PPEF1 (protein phosphatase with EF-hand domain 1)
- CEACAM4 (CEA cell adhesion molecule 4)
- BTBD2 (BTB domain containing 2)
- SERPINH1 (serpin family H member 1)
- APOH (apolipoprotein H)
- KDM5D (lysine demethylase 5D)
- CHIA (chitinase acidic)
- KRI1 (KRI1 homolog)
- SMA4
- UNC93B1 (unc-93B1 regulator of TLR signaling)
- BATF3 (basic leucine zipper ATF-like transcription factor 3)
- TRMT2A (tRNA methyltransferase 2A)
- HIVEP3 (HIVEP zinc finger 3)
- C2CD5 (C2 calcium dependent domain containing 5)
- ASPSCR1 (ASPSCR1 tether for SLC2A4, UBX domain containing)
- SLC2A8 (solute carrier family 2 member 8)
- VTCN1 (V-set domain containing T cell activation inhibitor 1)
- IMPACT (impact RWD domain protein)
- GPRASP3 (G protein-coupled receptor associated sorting protein family member 3)
- MS4A12 (membrane spanning 4-domains A12)
- VSIG10 (V-set and immunoglobulin domain containing 10)
- CCL22 (C-C motif chemokine ligand 22)
- BANP (BTG3 associated nuclear protein)
- SLC37A1 (solute carrier family 37 member 1)
- CIAO3 (cytosolic iron-sulfur assembly component 3)
- NOD1 (nucleotide binding oligomerization domain containing 1)
- PADI1 (peptidyl arginine deiminase 1)
- ZNF74 (zinc finger protein 74)
- KHDRBS3 (KH RNA binding domain containing, signal transduction associated 3)
- MYO1F (myosin IF)
- PISD (phosphatidylserine decarboxylase)
- CCNP (cyclin P)
- AQP8 (aquaporin 8)
- FOXRED2 (FAD dependent oxidoreductase domain containing 2)
- BMPR1B (bone morphogenetic protein receptor type 1B)
- MEPE (matrix extracellular phosphoglycoprotein)
- APOLD1 (apolipoprotein L domain containing 1)
- ST7L (suppression of tumorigenicity 7 like)
- TGFBRAP1 (transforming growth factor beta receptor associated protein 1)
- REC8 (REC8 meiotic cohesin complex component)
- OR7E47P (olfactory receptor family 7 subfamily E member 47 pseudogene)
- POGLUT1 (protein O-glucosyltransferase 1)
- BBC3 (BCL2 binding component 3)
- MARF1 (meiosis regulator and mRNA stability factor 1)
- NUDT1 (nudix hydrolase 1)
- PTPN7 (protein tyrosine phosphatase non-receptor type 7)
- RNF141 (ring finger protein 141)
- GALNT14 (polypeptide N-acetylgalactosaminyltransferase 14)
- CCL19 (C-C motif chemokine ligand 19)
- ESRP2 (epithelial splicing regulatory protein 2)
- THBS4 (thrombospondin 4)
- MBD3 (methyl-CpG binding domain protein 3)
- CTNNBIP1 (catenin beta interacting protein 1)
- MLST8 (MTOR associated protein MLST8)
- SUN2 (Sad1 and UNC84 domain containing 2)
- ARSF (arylsulfatase F)
- CLBA1 (clathrin binding box of aftiphilin containing 1)
- HIRIP3 (HIRA interacting protein 3)
- HDAC11 (histone deacetylase 11)
- CDH17 (cadherin 17)
- CCNL2 (cyclin L2)
- CD5 (CD5 molecule)
- TNNI3 (troponin I3, cardiac type)
- AIRIM (AFG2 interacting ribosome maturation factor)
- CCDC170 (coiled-coil domain containing 170)
- ST6GALNAC2 (ST6 N-acetylgalactosaminide alpha-2,6-sialyltransferase 2)
- IL15RA (interleukin 15 receptor subunit alpha)
- PPP2R2D (protein phosphatase 2 regulatory subunit Bdelta)
- ZIC1 (Zic family zinc finger 1)
- SLC66A3 (solute carrier family 66 member 3)
- SLC28A1 (solute carrier family 28 member 1)
- FKBP10 (FKBP prolyl isomerase 10)
- IFIT2 (interferon induced protein with tetratricopeptide repeats 2)
- WDR13 (WD repeat domain 13)
- TSPAN15 (tetraspanin 15)
- H4C11 (H4 clustered histone 11)
- SMYD5 (SMYD family member 5)
- COQ4 (coenzyme Q4)
- BHMT (betaine--homocysteine S-methyltransferase)
- ZXDC (ZXD family zinc finger C)
- TDRD12 (tudor domain containing 12)
- SOAT2 (sterol O-acyltransferase 2)
- NPPA (natriuretic peptide A)
- VPS39 (VPS39 subunit of HOPS complex)
- PCDHB6 (protocadherin beta 6)
- IRX4 (iroquois homeobox 4)
- EVPL (envoplakin)
- FGFBP1 (fibroblast growth factor binding protein 1)
- PFDN1 (prefoldin subunit 1)
- DIO3 (iodothyronine deiodinase 3)
- DGAT1 (diacylglycerol O-acyltransferase 1)
